Silenced gene: ADCK5
Species: Homo sapiens
Database: CM4AI KOLF21J CRISPRi Gene Perturbation Atlas, Harmonizome

Up-regulated genes (260):
ABCA13 ABLIM2 ACHE ACR ACSM4 ACVR1 ADAM20 AEBP1 ANKS1B ANKS4B AOC3 ARAP2 ARHGAP10 ARL14EPL ASAH2 ASB2 AURKA AZU1 B4GALNT1 BATF2 BEGAIN BHLHA9 BRMS1 BTBD19 C1orf105
C22orf23 C22orf31 CAMK4 CASQ2 CAV3 CCDC13 CD38 CD80 CD86 CDH15 CDHR2 CDK9 CEACAM20 CELF6 CFAP45 CFAP47 CHCT1 CHMP4A CHRND CIROZ CISD3 CLCA1 CLEC19A CMKLR2 CPSF4L
CTDP1 CTF1 CYP3A43 CYP4A11 DCLK3 DDX4 DEFB135 DRC12 DUSP15 DUSP9 EEF1AKMT3 EFCAB11 ELAVL4 ELN EPN3 ERICH6 ERMN F7 FAM163A FAM228A FNDC9 FOXK1 GARIN1A GBA3 GET3
GIP GJC1 GLRA1 GNAT2 GPAT3 GPHRB GPR21 GPR78 GPRC6A GRB10 GRM6 GSTA1 GTSF1 H3-7 HPR HSD11B1 HSF5 HSPA1L ICAM1 IFIT1B IFIT2 IFITM10 IKZF3 IL7 INSL3
IPCEF1 KAT5 KCND1 KCNJ12 KHDC3L KIF19 KIF3A KLF4 KLF9 LAMP5 LEKR1 LEP LINC02798 LITAFD LMX1A LOC124904942 LOX LRRIQ3 LSM2 LURAP1L MAFA MAP4K5 MAPK1IP1L MDH1B MEIG1
MGME1 MIA MIP MLIP MOG MRPL36 MSC MT1M MYO1H MYO7A NANOS3 NAT2 NFIX NLRP2 NMUR1 NOX1 NPIPB8 NPSR1 NRN1 OCM2 OR2A12 OR2A7 PADI1 PCDH12 PCDHB1
PCDHGA8 PCDHGB7 PF4V1 PGA5 PLCD4 PLD6 PLPPR3 PNCK POLM POM121L2 PPP1R12A PPP1R42 PPP1R9B PRKCZ PROC PRPF38A PRPH2 PRRT1 PRSS41 PSPN PTGER4 PTK6 PUM3 RAD51B RAPGEF6
RASGRF1 RHBDL1 RNASEL RPL3L RSPH1 RTP3 RUFY4 S100G S1PR5 SAMD11 SEL1L SERF1B SGK2 SGPP2 SH2D6 SH2D7 SH3YL1 SHD SHISA7 SHKBP1 SIGLEC15 SLC10A4 SLC22A25 SLC22A3 SLC28A2
SLC2A2 SLC34A2 SLC4A9 SLC71A1 SLFN12 SMCO2 SMIM10 SMIM38 SMIM45 SPACA5 SPARC SPATC1 SPHK1 SPI1 SPINK6 SPSB4 ST3GAL3 STAP1 STBD1 STMND1 STRC STRIT1 SUGP1 SVIP SYNPO2L
SYT15B SYTL3 TAS2R19 TBC1D26 TDRD10 TENT5D TERF2IP TEX29 THADA TMEM121 TMEM204 TMEM214 TMEM255A TMEM269 TMOD1 TNFSF4 TRPV2 TUBA8 UPK3BL2 UROC1 USP50 VWA3A VWC2L XKR3 ZEB1
ZNF316 ZNF324 ZNF442 ZNF443 ZNF506 ZNF507 ZNF585B ZNF593OS ZNF70 ZSCAN18
